# Zileuton-450 mg/kg in Corn Oil-Rat-Kidney-1d

Organism: Rattus norvegicus
Source: Enrichr library DrugMatrix
Set type: genes differentially expressed in rat or human cells and tissues after a compound
Resource: https://ntp.niehs.nih.gov/drugmatrix/

Up-regulated or higher (310):
Abcc4 Acaa1b Acaa2 Acads Acox1 Acsl1 Acsl4 Acyp1 Adi1 Adora3 Adtrp Aif1 Akap17a Akr1b15 Akr7a3 Amfr Ankrd13c Anxa1 Araf Arf4 Arf5 As3mt Atp1b1 Atp5f1a Atp5mc1
Atp5mf Atp5pb Atp5po Atp6v1f Bag3 Baz1b Bdh2 Bex3 C10h5orf15 C1h11orf58 Calb1 Calm3 Camk2n1 Canx Ccn2 Cct2 Cdc50a Cdkn2c Cdv3l1 Cept1 Chchd3 Chdh Chmp5 Chordc1 Chpt1
Chrac1 Chst10 Churc1 Clk3 Cmbl Comt Cox7b Cp Cpt1a Creld2 Cryab Cs Csrp1 Ctsh Cwc27 Cyb5a Cyb5b Cyp2e1 Ddit4l Decr1 Defb1 Diaph1 Dnajc15 Dnmt1 Dstn
Dyrk2 Eci3 Ehd1 Ehhadh Eif3h Eif5b-ps1 Ephx1 Etfb Fabp4 Fam162a Fbxw5 Fmc1 Foxa3 Gadd45a Gclm Gdi2 Ggh Ghdc Gk Gldc Glod4 Glod5 Glul Glyatl2 Gnpnat1
Gpx2 Gpx3 Grpel1 Gsr Gstm1 Gsta3 Gstp1 Gstt3 Guk1 Hadh Hadhb Hdip1 Herpud1 HIAT1 Hif1a Hmga2 Hmgb1 Hp1bp3 Hprt1 Hrg Hsd17b10 Hspa5 Hspe1 Ibsp Ifrd1 Inhbe
Irak1 Irf2bpl Itgb1 Itprid2 Ivns1abp Kcna2 Kdelr2 Kmo Krt7 Lamb1 Ldhal1 Lmbrd1 Lsm14a Lsm5 Ltap1 Luc7l2 Lypla2 Manf Mgmt Mgp Mgst1 Mif Mpst Mrfap1 Mrpl11
Mrpl18 Mrpl27 Mrpl41 Mrpl50 Mrps30 Mrps35 Mterf4 Mtss1 Nat8f3 Ncbp1 Ndfip1 Ndrg1 Ndufa3 Ndufa5 Ndufb11 Ndufb5 Ndufb7 Ndufb8 Ndufs2 Ndufv2 Nfib Nme2 Nptn Nptxr Nqo1
Nr1d2 Nudt4 Nxt1 Pabir1 Palm2akap2 Pck1 Pecr Perp Pfdn2 Pgcka1 Pgk1 Pgrmc1 Pitrm1 Plaat3 Plpbp Plpp6 Pmpca Pnpla2 Popdc2 Ppcs Ppp1r1a Prdx1 Psat1 Psma2 Psma4
Psma5 Psma6 Psmb4 Psmd6 Ptcd3 Pxmp4 Rab11fip3 Rab5a Rab5if Ran Rapgef5 Rbis Rbm3 Rbm39 Rbm8a Rbp1 Ren Retsat RGD1565157 Rhcg Rida Rnasek Rnaset2 Rnf128 Rnf217
Rpl10a Rpl12 Rpl23 Rpl29 Rpl32 Rpl6 Rps17 Rps19 Rps20 Rps3a Rps5 Rps6 Rps7-ps20 Rps8 Rpsa Rsl1d1 Sap18 Scn4a Sdf4 Sec23b Selenof Selenoh Sert1 Shmt2 Slain2
Slc15a1 Slc22a12 Slc27a2 Smad5 Smim26 Snrnp27 Sod1 Son Sorbs1 Sparc Spop Spp2 Sptbn1 Src Srsf11 Ssna1 St3gal6 Stard10 Stt3b Suclg1 Sult1c2a Tacr1 Taf4 Tbca Tent4b
Tgoln2 Timm10 Tm9sf2 Tmed7 Tmed9 Tmem150a Tmem50a Tmem51 Tollip Tomm20 Tpd52l2 Tprkb Tram1 Trpm7 Tsc22d3 Tsku Txn1 Ubl3 Ugdh Ugp2 UGT1A6 Upb1 Uqcrc2 Uqcrh Vdac3
Vegfa Vmp1 Vps51 Washc3 Wsb2 Zc3h15-ps3 Zfp36l1 Zfp469 Zfp638

Down-regulated or lower (290):
Samm50 Lrp2 Fmo1 Lactb2 Vdac2 Dcxr Mgat3 Slc19a1 Rin2 Zfp746 Fcf1 Cmpk1 Snw1 Hao2 Slc17a5 Emc3 Bkgd Pttg1ip Pts Eef2 Dao Coa5 Clp1 Ppp1cc Anpep
Akr1a1 H1f0 Wdr18 Dgkg Dnpep Emc10 Dusp3 Pfdn1 Gc Ctdsp1 Nit2 Ywhah Fxyd2 Ldhd Sdcbp Gng13 Psph Khk Mrpl28 Dhrs1 Cltrn Acy1 Abhd14a Srsf5 Fam120a
Xylb Cstb Acss2 Folr1 Agrn Sostdc1 Bsg Eif4g2 RT1-Da Wbp2 Msrb1 PTHR1 Scoc Cd63 Papss1 Crtap Cfl1 Bloc1s2 Tprg1l Igsf11 Pyroxd2 Enpep Tmem14c Spats2 Abhd14b
Pdcd6ip Epcam Copz1 Prph Mrpl15 Slc25a30 Ptpn13 Tgm2 Entpd4 Calml4 Tjp1 Sae1 Slc7a9 Chd3 Psmd13 Lamp1 Tmlhe Pgap6 C18h18orf32 Slc7a12 Tff3 Fth1 Mcee Cycs Eif3g
Ap2m1 Slco1a1 Atp5f1c Slc22a2 Tst Dnttip2 Rps11 Ubqln4 Manbal Zfand6 Gsta2 Manba Htra1 Mrps33 Srrm2 Ldha Pnp Tubb4b Idh3g Dio1 Mesd Pah Ctsl Crym Rnps1
Taldo1 Pccb Tns1 Cndp1 Fbxo9 Hbs1l Lhpp Ddc Mat2b Bnip3l Cisd1 Pkig Mtarc2 Maf1 Stmp1 Atp6v0e2 Bri3 Gclc Sesn1 Atp6v1a Psmd3 Atp6v1c1 Hnmt Pbld1 Rab29
Cox14 Sumo3 Tnfsf12 Anapc11 Inmt Aspa Prkra Gucy1b2 Dusp7 Arpin Rnf5 Tmem256 Nrep Mrpl17 Slc7a7 Iah1 Mal2 Map2k5 Gatm Tmem176a Rpl35a Laptm4b Igfbp5 Selenop Vps29
Dram2 Btf3 Ptpn18 Ndufs7 Tspan3 Trappc1 Ltbp4 Pgam1 Sdhb Sypl1 Mpc1 Atp5mc2 Itm2c Bmal1 Tmem183a Mrps16 Slc3a1 Egf Phpt1 Cela1 Rab11a Slc22a18 Micos10 Serf2 Plau
Pdzd11 Eif5 Lrpprc Farsb Pacc1 Nap1l4 Sertad1 Pan3 Agxt2 Phldb1 Ube2z Cxxc5 Tmem50b Isyna1 Dus1l Ahcy Hoga1 Odc1 Phb2 Atp6ap2 Swi5 Gnb1 Dpp7 Degs1 Umod
Slc37a4 Lrpap1 Thada Acadm Nherf1 Psme1 Park7 Prelid1 Sf3b2 Psmb7 Cops9 Wdr83os Nedd4 Mtch2 Marchf6 Espn Fuom Nit1 Trappc6a Mbd3 Wls Cul3 Arl2bp Lamtor1 Atp6v0b
Tpcn1 Cth Acsm2 Nlgn2 Tmem223 Plac8 Fibp Mrps7 Osgin1 Anapc5 Mrps23 Erp29 Acta2 Haao Rrp7a Aadat Grhpr Echs1 Serp1 HIST1H4B Mrps25 Bckdk Chkb Ppp1ca Trim28
Rab4b Snx3 Psmd2 Puf60 Ak3 Ethe1 Aspg Thnsl2 Cxcl12 Ces1c Dpp4 Slc6a8 Cd74 Cops4 Alas2
